Organism: Homo sapiens
Source: Enrichr library LINCS L1000 Chem Pert
Set type: genes differentially expressed after treatment with a drug or compound
Resource: https://clue.io/

Up-regulated or higher (162):
ABAT, ACKR3, ADH1B, ARID4B, ATF3, ATP1B1, ATP2B1, BAMBI, BASP1, BCL2A1, BCL6, BHLHE40, BIRC3, BMP2, BTG2, C3, CCL20, CCL4, CCNG2, CCNL1, CD47, CD55, CD83, CELF2, CHIC2,
CSF2, CX3CL1, CXCL1, CXCL2, CXCL3, CXCL5, CXCL6, CXCL8, CYLD, DHCR24, DLK1, DUSP1, EFNA1, EGR1, EGR3, ETS2, F3, FOS, FOSB, FOXO3, G0S2, GADD45A, GADD45B, GATA6, GCH1,
H2BC12, HBEGF, HERPUD1, HES1, HMGCS1, ICAM1, IER3, IER5, IFRD1, IGFBP2, IGFBP5, IKBKE, IL1A, IL1B, IL1R1, IL6, INHBA, INSIG1, IRS2, ISG20, JUN, JUNB, KDM6B, KIF5C, KLF4,
KLF6, KLF9, KLHL21, LDLR, LIF, LTB, MAF, MAFF, MAP3K8, MATN2, MIR22HG, MSMO1, MT1F, MT1G, MT1H, MT1HL1, MT1X, NAMPT, NEDD4L, NEFL, NFATC1, NFIL3, NFKB1, NFKBIA, NFKBIE,
NINJ1, NPC1, NR3C1, NR4A1, NR4A2, NR4A3, PEG10, PER1, PFKFB3, PID1, PLA2G2A, PLAU, PLAUR, PLOD2, PMAIP1, PPP1R15A, PTGER4, PTGS2, PTX3, RELB, RGS2, RIPK2, RND1, RRAD, RUFY3,
S100A10, SAT1, SDCBP, SELE, SELENBP1, SERPINA3, SFTPB, SIK1, SOD2, SOX4, SQLE, SQSTM1, TCIM, TFPI, TFRC, TICAM1, TLE4, TNC, TNF, TNFAIP2, TNFAIP3, TNFAIP6, TNFRSF10B, TNIP1, TP53BP2,
TSC22D1, TSC22D2, TSC22D3, TUBA1A, TUBB2A, UPP1, WSB1, XBP1, XIST, ZBTB10, ZC3H12A, ZFP36

Down-regulated or lower (58):
PERP, CCNA2, DUSP4, GTF3A, PODXL, MAT2A, KRT19, PIP, ALDH1A1, TMEM97, NQO1, RGS4, KIF18B, ANO1, SUV39H1, DBF4, IGFBP4, ITGA6, PSMD5, DKK1, LY75, MYC, CCNF, GTSE1, TSKU,
NUP62, SORD, CDC6, PRRX1, COL1A2, CENPE, DLGAP5, S100A8, GABRP, PARP2, SLC1A1, PLK1, HSPA8, KRT23, FHL2, HOXA10, GJA1, AKR1C3, ANXA4, KEAP1, SPRR3, SYT1, GREM1, NET1, SLC3A1,
PRPF4, MMP7, SH3YL1, CBR3, POLE2, SCGB2A1, USP1, STEAP1

Gene list: LJP005 MCF10A 3H-LDN-193189-10
